# CPC001 HCC515 24H-cyclosporine-10.0

Organism: Homo sapiens
Source: Enrichr library LINCS L1000 Chem Pert
Set type: genes differentially expressed after treatment with a drug or compound
Resource: https://clue.io/

Up-regulated or higher (154):
IGHM APOF ACD MAPKBP1 NPAS2 LGALS8 HLA-DRA IGHMBP2 ITPR1 CROCCP3 ALDH1L1 ALG12 ERLIN1 NPM1 IL6ST COPS8 ITPK1 NOX1 BBIP1 FGFR4 ACAA2 PTK2B EPN2 ASRGL1 TJAP1
IGSF9B LIMCH1 PRKX FSD1 CYP2W1 GTPBP8 NASP TCF12 HSPA1L PSMD10 CAST ECPAS TIMP3 GBE1 CBLL1 PRKAG2 TCP11L1 ATP2B1 CYP2R1 SASH3 ITGB1BP1 BTF3P11 DCAF10 LOX SERPINA6
DAPK1 MPZL1 TAPBPL PAX4 TBC1D1 DDX31 IMPDH1 CEP76 IL16 APMAP KLK13 CPD CCND2 ATP6V0E1 LMNB2 PLCE1 CAV2 TACR2 EPHX2 ZNHIT3 ABI2 YME1L1 DNAH9 ANXA2P1 ASB4
IER3 CDHR1 NFE2L1 COPS7B ITGA2B DMRT1 DNMT1 EDEM3 UMPS ITGBL1 OAT OTOF POLD4 SOS2 NPR1 PDGFRL PSMF1 IGF1R ZNF787 HAVCR1 TAF6 PRR14 HLA-C RPA2 TM9SF1
GRB7 PAPOLA C5 PLPBP PTMA UNC93B1 CRBN CRTAP KBTBD11 TNFRSF11B ADGRG1 XK CDH3 PTP4A2 DTNA DENND2D THAP11 CWC25 POLE2 TRIM13 KCNJ5 CCDC30 GABBR2 RBPMS ABHD6
TGM2 SYT11 CCKAR NR4A1 CNPY3 EZH1 LAMB1 FOXE1 EIF3J AP1S1 RELB CXCL11 NSMCE4A RBMS1 KCNS3 TBC1D9B SLC27A3 RTN3 FTSJ1 TM4SF1 LMO4 EI24 ADCY2 CYP1A2 SFRP1
NPRL3 CCL25 WSB1 TAX1BP1

Down-regulated or lower (210):
AGK, GRAMD1C, AMBRA1, CADM4, CDK2, IL1B, DCAKD, CNTNAP1, PTPRC, PPP1R17, SPAG7, ADRB2, SKIC2, ADCY2, BRAP, FBXW4P1, QTMAN, ADGRA2, AURKA, TMEM267, ATP2C1, CHST3, CAPRIN1, COX5B, FRAT1,
XBP1, FAM13A, NR4A3, ADGRE3, ATP5MG, AMH, TFDP1, CPNE6, ELMO1, GTF2E2, DPY19L2P2, ATP6V0A2, CDCP1, DKC1, CDH18, CCDC33, CCDC40, IKBKE, PXN, CASP3, DOT1L, ASXL1, CIB2, EED, ATP4A,
SACK1E, C8A, CRISP3, CDKN1C, ADPRH, LAGE3, PTK2, CNPPD1, CALCOCO1, SMC4, FERMT2, EIF4EBP1, BCAT1, FGFR2, CD8A, ADAMTS9, CDKL5, ZNF821, GPATCH8, COL18A1, TGFBR2, CAPNS1, COMT, RRN3, PMAIP1,
IGFBP2, ACSL5, ACTB, GAS2, GFI1B, COL10A1, CYP1A1, GABRG2, CREBZF, HAT1, ATXN7L1, EXT2, CD86, GPX7, APOA1, BABAM2, TIMM17B, CDK16, ARSB, ALX3, GJB5, ABHD5, CD40, GLRX, AKR1C1,
GPRASP3, ZNF862, FOLH1, GUCY1A2, CALM1, RNH1, HUS1, DNAJC1, ATP8B4, APOC4, FGF18, AQP1, RAB31, ALOX12, EVA1B, HROB, ALDH6A1, CENPM, ZC2HC1C, ATF4, GOLGA7, HLA-DRA, AP1M2, ANKRD36BP2, BCLAF1,
ABCD1, HSD17B12, CALR, DUSP3, TRAM2, FRAT2, CNOT4, PAPPA2, CLEC16A, CLEC5A, ZNF91, CETP, HLA-DMA, HFE, ATP5MJ, AP4S1, NENF, JMJD6, ETV5, DLGAP5, BACH1, ADAMTS7, ARHGAP15, BRD4, CIAO3,
RPL39L, DEGS1, CRK, ARL1, KDELR2, CLTC, GMIP, B4GALT3, SLC2A6, POP4, COL11A2, LRRC41, DNASE2, ADCY3, ATP6V1D, FH, LINC01565, ANXA11, CSGALNACT2, BCL6, GABBR1, CD247, ESRRA, CALCB, PSMG1,
DHRS7B, RPN1, CES3, CD47, NTRK2, IARS2, CRB1, COL4A6, GNAS, CREBBP, ALAD, GOLGB1, PUF60, FDPS, CEACAM7, APP, CALU, ASGR2, AMD1, AGGF1, EDDM3B, ALOX12B, ARHGAP35, LSR, MACF1,
AZI2, PTGDR2, EGFR, DCPS, ARMH3, DLK2, STAT5B, OXCT1, H2BC5, C19orf53
